Rimonabant_NCI-H1792
Homo sapiens, Harmonizome dataset Tahoe Therapeutics Tahoe 100M Perturbation Atlas

Rimonabant perturbation in NCI-H1792 cell line (Tahoe Therapeutics)

Set type: drug perturbation
Association: gene-drug perturbation associations by differential expression of gene following drug perturbation
Measurement: gene expression by RNA-seq

Increased expression (100):
- SMAD3 (SMAD family member 3)
- GLCCI1 (glucocorticoid induced 1)
- MAP4K4 (mitogen-activated protein kinase kinase kinase kinase 4)
- NHS (NHS actin remodeling regulator)
- ITGA2 (integrin subunit alpha 2)
- KSR1 (kinase suppressor of ras 1)
- TGM2 (transglutaminase 2)
- LHFPL2 (LHFPL tetraspan subfamily member 2)
- MYC (MYC proto-oncogene, bHLH transcription factor)
- NRP1 (neuropilin 1)
- MYO10 (myosin X)
- SIPA1L1 (signal induced proliferation associated 1 like 1)
- GAPDH (glyceraldehyde-3-phosphate dehydrogenase)
- PMEPA1 (prostate transmembrane protein, androgen induced 1)
- FNDC3B (fibronectin type III domain containing 3B)
- PCBP2 (poly(rC) binding protein 2)
- EDIL3 (EGF like and discoidin domains 3)
- PSD3 (pleckstrin and Sec7 domain containing 3)
- MYH9 (myosin heavy chain 9)
- STK38L (serine/threonine kinase 38 like)
- NTN4 (netrin 4)
- ARHGAP5 (Rho GTPase activating protein 5)
- PPFIBP1 (PPFIB scaffold protein 1)
- RAD51B (RAD51 paralog B)
- ECE1 (endothelin converting enzyme 1)
- GPRC5A (G protein-coupled receptor class C group 5 member A)
- DST (dystonin)
- ABTB2 (ankyrin repeat and BTB domain containing 2)
- HMGA2 (high mobility group AT-hook 2)
- SERPINE1 (serpin family E member 1)
- FAM20C (FAM20C golgi associated secretory pathway kinase)
- PAPPA (pappalysin 1)
- ARHGAP42 (Rho GTPase activating protein 42)
- TFPI (tissue factor pathway inhibitor)
- NDRG1 (N-myc downstream regulated 1)
- EFNA5 (ephrin A5)
- AKAP12 (A-kinase anchoring protein 12)
- PALM2AKAP2 (PALM2 and AKAP2 fusion)
- DCBLD2 (discoidin, CUB and LCCL domain containing 2)
- ETV6 (ETS variant transcription factor 6)
- EGFR (epidermal growth factor receptor)
- POTEF (POTE ankyrin domain family member F)
- NAV1 (neuron navigator 1)
- IFI44L (interferon induced protein 44 like)
- DOCK5 (dedicator of cytokinesis 5)
- PRELID2 (PRELI domain containing 2)
- APLP2 (amyloid beta precursor like protein 2)
- HIPK2 (homeodomain interacting protein kinase 2)
- LAMC1 (laminin subunit gamma 1)
- SRGAP1 (SLIT-ROBO Rho GTPase activating protein 1)
- HSP90AA1 (heat shock protein 90 alpha family class A member 1)
- VMP1 (vacuole membrane protein 1)
- SDK1 (sidekick cell adhesion molecule 1)
- ITGAV (integrin subunit alpha V)
- RAB27B (RAB27B, member RAS oncogene family)
- CDH2 (cadherin 2)
- KYNU (kynureninase)
- WWTR1 (WW domain containing transcription regulator 1)
- GFPT2 (glutamine--fructose-6-phosphate transaminase 2)
- MAML2 (mastermind like transcriptional coactivator 2)
- SLC4A7 (solute carrier family 4 member 7)
- SEPTIN9 (septin 9)
- MT2A (metallothionein 2A)
- IMMP2L (inner mitochondrial membrane peptidase subunit 2)
- SHB (SH2 domain containing adaptor protein B)
- TIMP1 (TIMP metallopeptidase inhibitor 1)
- HIVEP2 (HIVEP zinc finger 2)
- SPRED2 (sprouty related EVH1 domain containing 2)
- ADD3 (adducin 3)
- GPAT3 (glycerol-3-phosphate acyltransferase 3)
- CDK6 (cyclin dependent kinase 6)
- KLF7 (KLF transcription factor 7)
- CEP250 (centrosomal protein 250)
- LOXL2 (lysyl oxidase like 2)
- PLEC (plectin)
- CAMK1D (calcium/calmodulin dependent protein kinase ID)
- ATXN1 (ataxin 1)
- LRMDA (leucine rich melanocyte differentiation associated)
- GAREM1 (GRB2 associated regulator of MAPK1 subtype 1)
- NPAS2 (neuronal PAS domain protein 2)
- VEGFA (vascular endothelial growth factor A)
- GLIS3 (GLIS family zinc finger 3)
- HELZ2 (helicase with zinc finger 2)
- GALNT1 (polypeptide N-acetylgalactosaminyltransferase 1)
- FHL2 (four and a half LIM domains 2)
- CYB5R3 (cytochrome b5 reductase 3)
- ADAR (adenosine deaminase RNA specific)
- HS2ST1 (heparan sulfate 2-O-sulfotransferase 1)
- SIK3 (SIK family kinase 3)
- ANGPTL4 (angiopoietin like 4)
- RBMS3 (RNA binding motif single stranded interacting protein 3)
- HNRNPA2B1 (heterogeneous nuclear ribonucleoprotein A2/B1)
- PNPT1 (polyribonucleotide nucleotidyltransferase 1)
- PRKCA (protein kinase C alpha)
- RNF213 (ring finger protein 213)
- TANC2 (tetratricopeptide repeat, ankyrin repeat and coiled-coil containing 2)
- TBC1D5 (TBC1 domain family member 5)
- PTBP3 (polypyrimidine tract binding protein 3)
- INTS6 (integrator complex subunit 6)
- MX1 (MX dynamin like GTPase 1)

Decreased expression (100):
- HSP90B1 (heat shock protein 90 beta family member 1)
- CXCL8 (C-X-C motif chemokine ligand 8)
- HSPA5 (heat shock protein family A (Hsp70) member 5)
- VIM (vimentin)
- NAMPT (nicotinamide phosphoribosyltransferase)
- RAB1A (RAB1A, member RAS oncogene family)
- PTMA (prothymosin alpha)
- TMSB10 (thymosin beta 10)
- STC1 (stanniocalcin 1)
- GOLGA4 (golgin A4)
- RABGEF1 (RAB guanine nucleotide exchange factor 1)
- RPLP1 (ribosomal protein lateral stalk subunit P1)
- IER3 (immediate early response 3)
- LMAN1 (lectin, mannose binding 1)
- S100A6 (S100 calcium binding protein A6)
- MEF2A (myocyte enhancer factor 2A)
- CALU (calumenin)
- PTGS2 (prostaglandin-endoperoxide synthase 2)
- GFPT1 (glutamine--fructose-6-phosphate transaminase 1)
- ANKRD28 (ankyrin repeat domain 28)
- NAP1L1 (nucleosome assembly protein 1 like 1)
- TMEM165 (transmembrane protein 165)
- KDM3A (lysine demethylase 3A)
- RPL35A (ribosomal protein L35a)
- CANX (calnexin)
- SEC31A (SEC31 homolog A, COPII component)
- TMEM263 (transmembrane protein 263)
- IQGAP1 (IQ motif containing GTPase activating protein 1)
- P4HB (prolyl 4-hydroxylase subunit beta)
- SCD (stearoyl-CoA desaturase)
- TPT1 (tumor protein, translationally-controlled 1)
- TFPI2 (tissue factor pathway inhibitor 2)
- CD55 (CD55 molecule (Cromer blood group))
- RBPJ (recombination signal binding protein for immunoglobulin kappa J region)
- COPA (coat protein complex I subunit alpha)
- RBM39 (RNA binding motif protein 39)
- ERO1A (endoplasmic reticulum oxidoreductase 1 alpha)
- CDH13 (cadherin 13)
- DPYD (dihydropyrimidine dehydrogenase)
- SEC24A (SEC24 homolog A, COPII component)
- PLOD2 (procollagen-lysine,2-oxoglutarate 5-dioxygenase 2)
- NGLY1 (N-glycanase 1)
- KDM2A (lysine demethylase 2A)
- DDIT3 (DNA damage inducible transcript 3)
- ABL2 (ABL proto-oncogene 2, non-receptor tyrosine kinase)
- TTC3 (tetratricopeptide repeat domain 3)
- RPLP0 (ribosomal protein lateral stalk subunit P0)
- PDGFA (platelet derived growth factor subunit A)
- COXFA4L3 (cytochrome c oxidase associated subunit FA4L3)
- RPS29 (ribosomal protein S29)
- SLC5A3 (solute carrier family 5 member 3)
- HM13 (histocompatibility minor 13)
- CYP1B1 (cytochrome P450 family 1 subfamily B member 1)
- RPS24 (ribosomal protein S24)
- ABCA1 (ATP binding cassette subfamily A member 1)
- FAM107B (family with sequence similarity 107 member B)
- CALR (calreticulin)
- RPL34 (ribosomal protein L34)
- BTG1 (BTG anti-proliferation factor 1)
- FAM13A (family with sequence similarity 13 member A)
- SOD2 (superoxide dismutase 2)
- USP3 (ubiquitin specific peptidase 3)
- HDLBP (high density lipoprotein binding protein)
- TMSB4X (thymosin beta 4 X-linked)
- RAB5A (RAB5A, member RAS oncogene family)
- RPS6KA3 (ribosomal protein S6 kinase A3)
- OGA (O-GlcNAcase)
- PJA2 (praja ring finger ubiquitin ligase 2)
- RPL37 (ribosomal protein L37)
- MTSS1 (MTSS I-BAR domain containing 1)
- CD109 (CD109 molecule)
- SERPINE2 (serpin family E member 2)
- P4HA2 (prolyl 4-hydroxylase subunit alpha 2)
- EIF1 (eukaryotic translation initiation factor 1)
- RPS21 (ribosomal protein S21)
- CNOT2 (CCR4-NOT transcription complex subunit 2)
- BZW1 (basic leucine zipper and W2 domains 1)
- WDR45B (WD repeat domain 45B)
- MRPS6 (mitochondrial ribosomal protein S6)
- DLG1 (discs large MAGUK scaffold protein 1)
- KMT2E (lysine methyltransferase 2E (inactive))
- RLF (RLF zinc finger)
- COPB1 (coat protein complex I subunit beta 1)
- SRP54 (signal recognition particle 54)
- KMT2C (lysine methyltransferase 2C)
- RPL12 (ribosomal protein L12)
- INSIG1 (insulin induced gene 1)
- GNAS (GNAS complex locus)
- BLZF1 (basic leucine zipper nuclear factor 1)
- ARF4 (ARF GTPase 4)
- NPEPPS (aminopeptidase puromycin sensitive)
- SNX9 (sorting nexin 9)
- S100A10 (S100 calcium binding protein A10)
- BIRC6 (baculoviral IAP repeat containing 6)
- IL1B (interleukin 1 beta)
- EIF2AK3 (eukaryotic translation initiation factor 2 alpha kinase 3)
- MON2 (MON2 regulator of endosome-to-Golgi trafficking)
- NFKBIZ (NFKB inhibitor zeta)
- POM121C (POM121 transmembrane nucleoporin C)
- KHDRBS1 (KH RNA binding domain containing, signal transduction associated 1)
